Organism: Mus musculus
Source: Enrichr library RNAseq Automatic GEO Signatures Mouse
Set type: genes differentially expressed between conditions of a GEO RNA-seq study

Up-regulated or higher (250):
Klf6, Atf7ip, Nrip1, Junb, Pmaip1, Cpeb2, Coq10b, Spire1, Ereg, Rybp, Mt1, Hsp90aa1, Chka, Flnc, Hspa1b, Slc25a25, Fam107b, Dlc1, Fnip1, Efr3b, Fosb, Dusp6, Fos, Lrrc4c, Ngf,
Rgs16, Cdk12, Abtb2, H1f0, Cxcl16, Gadd45a, Bhlhe40, Homer1, Ier5, Rnf19b, Cpeb4, RP24-560O24.2, Ier3, Maff, Errfi1, Polr2a, Rnf19a, Slc4a7, Hip1r, Peg10, Aff1, Bcl10, Edn1, Cttnbp2nl, Relb,
Nfkbia, Fosl1, Btg2, Noct, Ifrd1, Mknk2, Daam1, Slc6a8, Irs2, Ccdc71l, Sik1, Sqstm1, Vcam1, Fbxo33, Rab8b, Irf1, Cish, Btg1, Vgll4, Kctd11, H3f3b, Frmd6, Eif1, Egr1, Rrad,
Ier2, Ptx3, Vgf, Miga1, Snu13, Tnfaip3, Il1rl1, Ankhd1, Atf3, Plcxd2, Tsc22d2, Gadd45b, Sdc4, Raph1, Cited2, Plk3, Tank, Spty2d1, Zfp36, Nfkb2, Egr2, H3c14, Phlda1, Hivep3, Hspa5,
Cnnm4, Zswim6, Mfhas1, Zfp346, Tjp2, Ccnl1, Map2k3, Sirt1, Srxn1, Hbegf, Phldb1, Pals1, Chd4, Nr1d1, Hapstr1, Nopchap1, Nabp1, Pwwp3b, Pim1, Gem, Abi1, Gdnf, Apobec1, Serpine1, Cdkn1a,
Fosl2, Ets1, Tiparp, Mt2, Nr4a3, Klf10, Klf2, Tgoln1, Ptgs2, Prnp, Ndrg1, Txnip, Peli1, Ccn1, Piezo1, Socs2, Ets2, H2ax, Tmcc3, Ell2, Sfpq, Birc3, Flrt2, Trio, Atp6v1b2,
Sox9, Map3k14, Egr3, Ppp1r10, Prr5l, Bcl6, Vasn, Trib1, Arl5b, H2ac25, Gse1, Pvr, Dusp10, Ccl7, Baiap2, Amotl2, Cemip, Ptp4a1, H1f2, Resf1, Cxcl1, Jun, Map4k4, Nfkb1, Ythdc1,
Hivep2, Sphk1, Stk17b, Hmox1, Arl8b, Sertad1, Tgfb2, Tnfrsf12a, Mcl1, Stx11, Tra2b, Plat, Il6st, Lif, Vgll3, Top1, Dusp1, Nfatc1, Csrnp1, Ern1, Psd, Dusp4, Bcor, Mideas, Smcr8,
Kctd12, Sgk1, Wsb1, Csf1, Ppp4r2, Nipal1, Rel, Bach1, Abl2, Rcan1, Timp1, H2bc4, Odc1, Sertad2, Kdm6b, Rbpj, Nr4a1, Azin1, Rhob, Zfand5, Myc, Arc, Zfp36l1, Sgms2, Ccl2, Atf4,
Gprc5a, Ddx5, Ccn2, Serpinb2, Cstf3, Rapgef2, Epha2, Zswim4, Idi1, Slc9a1, Fem1b, Arf2, Gadd45g, Nt5dc3, Plk2, Mafk, Pcf11, Mid1, Arid5a, Dusp5, Dot1l, Nab2, Skil, Ppp1r15a

Down-regulated or lower (250):
Otud4, Aldh1a3, Irf2bpl, Itgb3, Brd3, Fzd2, Ccdc80, Zbtb38, Pmp22, Dab2ip, Wbp1l, Prrx1, Kmt2d, Ralbp1, Ephb4, Dicer1, Setx, Epb41l1, Csk, Fgfr1, Sqle, Id1, Fryl, Ahnak2, Trim25,
Rai14, Rai1, Wdfy3, Inhbb, Col4a2, Thbd, Rps6ka4, Adcyap1r1, Tns2, Lgr4, Dpysl2, Tnrc18, Ccnd2, Kif1c, Arhgef2, Bcl9l, Macroh2a1, Limk2, Has2, Nynrin, Prr12, Pdzrn3, Lhfpl2, Edem1, Ntn4,
Klf13, Twist2, Prmt2ip, Arhgap31, Kif26b, Angptl2, Slc6a17, Rxra, Bltp3a, Unc5b, Nin, Kank2, Pdgfra, Hspa8, Loxl1, Pcgf3, Clmp, Disp1, Cdc42se1, Klhdc8a, Ncor2, Cdr2l, Apbb2, Myo9b, 2900026A02Rik,
Rin1, Uaca, Golim4, S1pr3, Abl1, Mtmr4, Eml1, Arl5a, Klhdc3, Ctxnd1, Mical1, Irgm1, Bcr, Jade1, Spen, Nr2f2, Ggta1, Rnf26, Cspg4, Nuak1, Ehmt1, Wnt5a, Map1a, Ppp1r9b, Ctnnd1,
Fam171a1, Smo, Trib3, M6pr, Arhgef17, Jmy, Trim16, Tnfrsf1a, Cdh11, Trim35, Trib2, Pdgfrb, Golga3, Akap8, Hdac7, Tnrc6a, Msl1, Cep170b, Taok3, Grem1, Lrrc58, Gfra1, Sav1, Tubb5, Extl3,
Sh3pxd2a, Adam19, Lbh, Furin, Tln1, Chsy1, Cd151, Ccdc6, Zfp292, Slc38a2, Man2a2, Fgf2, Htr1b, Macf1, Myo10, Ncs1, Git1, Sipa1l3, Plxna1, Tnk2, Atp8b2, Pde4dip, Slc20a1, Ptgs1, Epm2aip1,
Cdc42bpb, Lmnb1, Mmd, Atp6v0a2, Ank, Fhip2a, Gpr153, Arhgap21, Megf10, Setd1b, Mark3, Dok1, Gjb2, Kansl2, Ptpn9, Mn1, Bcl2l1, Cdr2, Lmod1, Ptprf, St3gal2, Zfhx4, Zmat3, Ccni, Atxn7l3,
Zbed3, Gpat4, Abr, Golgb1, Adra2a, Nsd1, Zfp36l2, Slc38a1, Tns3, Ehbp1l1, Traf4, Syde1, Gas7, Bmpr1a, Slc39a9, Nfatc4, Ptgfrn, Ugcg, Tubb2b, Zfp740, Ago2, Cdon, Clip2, Pik3r2, Ice1,
Naa12, Fbxo32, Wdr81, Ado, Afap1, Parvb, Rab23, Zfhx3, Src, Pdgfc, Trim27, Loxl2, Nav1, Cd276, Pacsin2, Snai1, Tram2, Csnk1g2, Tgfb1i1, Chpf2, Dnajc14, Plec, Mbtps1, Ptpn14, Tgfbr2,
Mfap3l, Chst2, Hjurp, Synpo, Nectin2, Pi15, Fyco1, Tns1, Scd2, Zmiz1, Ptgis, Xbp1, Adcy7, Armcx4, Rnf145, Mia2, Lrrc32, Ywhag, Tsc22d4, Nectin1, Galnt18, Mthfr, Zfp518b, Rnf41, Tmem263

Gene set: Analyses Apoptosis Necroptosis Mef GSE143294 2
Study: GSE143294
